Organism: Homo sapiens
Source: Harmonizome dataset LINCS L1000 CMAP CRISPR Knockout Consensus Signatures
Set type: gene perturbation
Association: gene-gene associations by differential expression of gene A following perturbation of gene B
Measurement: gene expression by L1000 assay

Increased expression (249):
HSPB8, CRYAB, PROM1, MGLL, APOD, HSPA1A, FHL1, AKAP12, S100A11, CXCL1, TGFBR3, GOLGA8A, SPATA20, AMDHD2, IGF2R, TGM2, GALNT14, BHMT2, GPX3, CUX1, LPCAT1, HMG20B, TFPI2, MICAL1, SFRP1,
HOXC10, IL6, LY6E, SLC2A6, PROCR, RBPMS, IFI27, KANK1, IGF2BP3, KCNJ16, PTN, PLAAT3, HOXC6, HIP1R, SYNM, MVP, GNAS, HNRNPA1, GOLGA8H, SNRNP70, PRUNE2, KRT14, TENT5A, SLC39A6, CDKN1A,
TRIP6, MX1, CHRDL1, SAMD4A, RUNX3, PKD1P1, PTGER4, MTCL1, CITED2, TIMP1, HMOX1, BIN1, EHD3, DES, PDZK1, UCP2, LAMB1, SOBP, WASF1, ASS1, BRD4, SNCA, OSBPL10, KLHL41, MITF,
ARMCX3, YBX3, MID1, FADS3, TNFRSF10B, PDE4DIP, GYS1, GAREM1, FLNA, ACADVL, COL4A2, CHD9, INPPL1, KBTBD11, LGALS3BP, IFI44L, CCDC86, RABEP2, RALGDS, GNA11, FAM50A, TUBB6, HMGCS1, AMOTL2, MAPKAPK2,
COL4A1, NR2F2, LRP4, NPIPA1, THBS4, TTN, NOTCH2NLA, ARID4B, ADAMTS3, SMARCC2, DROSHA, SASH1, MAGEA12, TAP1, MCAM, BRD2, FNDC3B, CYP26B1, RSRC2, TGFBI, PPP1R1A, CD70, DST, JAK1, TNFRSF21,
FHL2, RPRD2, RRAGC, SLC38A1, SMAD7, LPP, CCND3, MSX1, SOX4, KAZN, RRBP1, TGM1, MAGEA3, ITIH5, CAPN6, CKM, RTN2, MTA1, ZC3HAV1, STAT6, CXCL6, ACTC1, BCHE, MLLT11, SETBP1,
PSMB8, ACIN1, RNF167, TARS1, ACTA1, SETD5, KLC1, PTP4A3, SNHG14, RHOBTB3, ALAS1, BAG3, MAGEA1, SRRT, MAOB, HEATR1, MFSD12, NNT, EPB41L3, KRT17, NRCAM, ADCY9, DMPK, IRAK1, ZMAT3,
HSPA4L, REV3L, RGS5, PNISR, EEF1A2, WASL, USP32P2, TMCC1, TSPO, DUSP4, PTHLH, COL9A2, ATP2A2, MINK1, DUSP5, NCOA3, SPP1, AGRN, IFIT1, CXCL5, AGT, ALDH8A1, TCTA, MAPK8IP3, CARD10,
CP, PLAGL1, GALNT2, IGF1R, CSRP2, COL15A1, GLA, ZKSCAN1, ACTN4, PMP22, TNNC2, SLC6A8, AKAP8L, ENPEP, MMP7, MET, STK10, SCRIB, SLC24A3, G6PD, SLC75A1, ELP1, RBCK1, RBM26, ZNF91,
VLDLR, ACSL1, PPP1R15A, DYNLL1, MN1, COPB2, RRAD, SECISBP2L, KANK2, CEMIP2, MYC, TNC, FAM110B, SPRR2B, SNAPC1, CTSA, ZBTB35, LGALS1, SGK1, AKAP8, ISG15, CLPX, ATP13A1, CITED1

Decreased expression (250):
ID1, ALCAM, ANO10, SIRT3, TMEM14B, CD52, CLC, GAPDH, EVI2A, THBS1, CLEC7A, PITX3, RNASE6, CYBRD1, GSTO1, EIF5A, DCXR, STEAP1, DPYSL3, SELENOP, MRPS16, PRKAR2B, MMP12, GCA, LRRC15,
THY1, JCHAIN, MAT2B, CDCA4, LST1, HBB, DNAJA3, CLDN8, CA2, MMP9, HSD11B2, BCL11A, USP7, DIRAS3, HAT1, CTSS, SLC25A14, DAXX, CHI3L1, AUTS2, RCN2, RPS5, ASH2L, RPA3, PDCD4,
CYBB, NEBL, HPF1, GLOD4, CCNE2, ID4, SLC26A3, CLCA1, PADI2, GJA1, AKR7A3, LMO3, NQO1, DHCR24, MARCKS, RPP40, ARG1, COL10A1, AURKB, FAM171A1, S100P, SNRPG, EAPP, SLC5A6, SSBP2,
SIRT5, PPP2R3C, ATRAID, ARHGAP15, RAB25, TSPAN8, SAT1, MICAL2, PLK1, TCEA1, TMEM50B, ENC1, UGT2B17, MRPL19, MBOAT2, NUDT21, COL11A1, CRELD2, FST, ESRP1, PRIM1, PCK1, FAM162A, PECR, GLO1,
CEMIP, TFDP2, COL1A2, CLEC4A, AIF1, EPCAM, THAP12, MMD, CD9, HMGB2, SST, UBE2E3, CD59, COPS4, MNDA, NLRP2, GSTM3, DEFA4, CXCL12, MANSC1, RGS1, AKR7A2, ADAMDEC1, IGSF6, PLGRKT,
SAMSN1, PSMD13, GRAMD1C, CAMK2N1, MLF1, CCNA2, CCRL2, CREBL2, HEPH, RHOT1, ALOX5, MAP2K6, CHEK2, SIVA1, PAK1, CDH1, CHIT1, MS4A12, PXMP4, LGALS4, LSM2, SULT1B1, TM6SF1, ID3, STT3A,
CXADR, HAL, PEX2, CDK1, SPINT2, PIGC, LYZ, NR3C2, ADH5, EPB41L4B, MPHOSPH6, CYTIP, ADH1C, FABP1, TREM1, CETN2, AZIN1, MED28, GEMIN2, PLBD1, ZFAND1, MARCKSL1, CHMP1B, AK5, PRKCI,
PPP1CB, SKP1, OIP5, MDFIC, KRT20, GOLT1B, PRKD3, BPI, THYN1, SLC30A9, COMMD10, PID1, NDUFB5, BANK1, EHF, CZIB, MDK, LTBP1, TMSB15A, FAR2, UBE2C, DCUN1D4, P4HA1, GIMAP4, CTNND1,
HMBS, DDX50, TMEM38B, NOX1, CCK, CSTA, CLEC5A, AK4, DCK, PRG2, LYRM4, ENPP4, SLC25A15, CD2, CLIC5, NRGN, PSMD10, RPS14P3, RNASEH2A, MACIR, POLB, MTFR1, PLEKHF2, RGS4, TAL1,
C5AR1, SEH1L, DHCR7, FPGT, OVOL2, ROBO1, UFSP2, CYP4B1, ADAT1, ALDH5A1, ADIRF, GINS2, PLPBP, CXCL9, GINS1, APIP, IFI30, ZG16, MUC5AC, IFT46, FPR1, SELENOW, ECI2, C1orf54, SELENBP1

Gene list: TSC1
tuberous sclerosis 1. This gene encodes a growth inhibitory protein thought to play a role in the stabilization of tuberin. Mutations in this gene have been associated with tuberous sclerosis. Alternative splicing results in multiple transcript variants. [provided by RefSeq, Jun 2009] (NCBI Entrez Gene Database, 7248)
Link: https://ncbi.nlm.nih.gov/gene/7248
